Cyclosporin A-350 mg/kg in Corn Oil-Rat-Bone marrow-3d
Rattus norvegicus, Enrichr library DrugMatrix

Set type: genes differentially expressed in rat or human cells and tissues after a compound
Resource: https://ntp.niehs.nih.gov/drugmatrix/

Up-regulated or higher (312):
Acaa2, Acsl4, Acta2, Adam15, Adgre5, Aif1, Akr1a1, Aldh3a2, Alox5ap, Amfr, Anxa1, Anxa5, Ap1s2, Apoa1, Arap1, Arf4, Arhgdib, Arrb2, Arrdc1, Atp2b1, Atp5f1a, Atp5pb, Atp5po, Atp6ap2, Atp6v0b,
Atp6v1a, Atp6v1f, Babam2, Bcap31, Bpgm, Bri3, Btf3, C17h6orf62-ps1, C1qa, C1qb, C1qbp, C1qc, C5ar1, Canx, Capg, Capn15, Card19, Ccl5, Ccl6, Ccni, Ccr2, Cd14, Cd302, Cd44, Cd48,
Cd53, Cd63, Cd74, Cdc42, Ceacam1, Cebpd, Cert1, Chst12, Churc1, Clec4a3, Cnn2, Cope, Copz1, Cotl1, Cox5a, Cox7a2l, Coxfa4l3, Cpne3, Cpt1a, Cr1l, Crocc, Cstb, Ctdsp1, Ctla2a, Ctsf,
Ctss, Ctsz, Dapk1, Ddx27, Ddx6, Degs1, Dennd5a, Dgat2, Dhrs1, Diaph1, Dnpep, Dpy19l1, Dstn, Eef1b2, Eef1g, Eif3h, Ercc6, Ethe1, Exoc3l4, Farsb, Fbxl5, Fcgr3a, Fcgrt, Fcnb, Fech,
Fkbp11, Flna, Fmnl1, G6pd, Gabarap, Gda, Git2, Glmp, Glod5, Glul, Gpsm3, Grn, Gusb, Gyg1, Hacd2, Hck, Hip1, Hmox1, Hopx, Hp, Hspa5, Icam2, Id2, Ifngr1, Il16,
Il6r, Irf5, Irf7, Itgb2, Itm2c, Khk, Klf4, Pnp, Lamp1, Lamp2, Lamtor1, Lamtor2, Lamtor4, Lcn2, Lcp1, Ldhal1, Lgals3, Lilrb4, LOC100910973, LOC120101643, LOC498277, LOC641523, Lrba, Lrg1, Lrpap1,
Lsm5, Lsp1, Ly86, Lypla2, Lyz2, Macroh2a1, Manf, Map2k1, Map4k2, Mdh2, Mgat3, Mgmt, Mkrn1, Mmp9, Mocs1, Morc3, Msl1, Msrb1, Myadm, Myo1g, Myof, Naaa, Ncln, Ndufb5, Ninj1,
Nkg7, Nme1, Nme2, Nomo1, Notch2, Npc2, Nptxr, Npy, Oas1k, Ogfrl1, Ostf1, P4hb, Papss1, Pgam1, Pgk1, Pglyrp1, Pik3cd, Pilrb2l2, Pitpnm1, Plac8, Plbd1, Pnpla2, Popdc2, Ppp1r18, Ppp3ca,
Prelid1, Prr13, Psma6, Psmb10, Psmc1, Psme1, Psme2, Ptpn18, Ptpn6, Ptprc, Ptpro, Pycard, Rab11a, Rab27a, Rab5if, Rab6a, Rac1, Ralb, Rassf5, Rbm3, Rheb, Rhoa, Rhog, Rilpl2, Rnaset2,
Rnf10, Rnf130, Rnf166, Rnpep, Rpl10, Rpl10a, Rpl29, Rpl32, Rpl35a, Rpl39, Rpl6, Rps20, Rps5, Rps6, Rps8, Rsad2, RT1-Da, RT1-DMa, RT1-DMb, Rtl8a, S100a4, S100a9, Scn4a, Sdf4, Sdhb,
Sec11a, Sec11c, Septin1, Septin9, Serp1, Sert1, Sft2d1, Sh3bgrl3, Shisa5, Skap2, Slc40a1, Slc7a7, Slc7a9, Slpi, Smap2, Smim14, Snw1, Snx2, Snx3, Snx5, Sod2, Xdh, Spcs3, Spp1, Sqor,
Srgn, Ssr2, Stat3, Stk10, Stmp1, Stt3b, Sulf2, Sumo3, Sypl1, Tacr1, Tagln2, Taldo1, Tgfbr1, Tmcc2, Tmed10, Tmed2, Tmem134, Tmem147, Tnfsf13, Tppp3, Tpt1, Tram1, Triobp, Txn1, Txnip,
Tyrobp, Ubl3, Unc93b1, Uqcrc2, Usp2, Vcam1, Vdac2, Vim, Vsir, Wdr83os, Ybx3, Zfp36l2

Down-regulated or lower (288):
Orc6, Ndufa5, Slc4a1, Pdlim1, Mpst, Lgals3bp, Tubb4b, Mybl2, Nxt1, Psmb3, Serbp1, Kcna2, Minpp1, Carhsp1, Kif18b, Mrps5, Hspa8, Igfbp5, Kifc1, Tardbp, Etf1, Tcf19, Gsta2, Fam120a, Pgap6,
Npm1, Ncapd2, Urod, Mmp14, Prkag1, Trak2, Bola3, Kgd4, Mcm4, Mgst1, Cxcl12, Eif2s1, Tk1, Ube2l6, Arf5, LOC682398, Xpo7, Mgat1, Tln1, Mag, Hmbs, Csrp1, Psme4, Cavin2, Shmt2,
Hal, Usp5, Smox, Ypel4, Emb, Gata1, Dot1l, Srsf5, Cdkn3, Arhgap11a, Ucp2, Hmgb2, Rps10, Pole, Atad2, Pcolce, Rpl12, Slc30a9, Fam111a, Prdx2, Sp140, Sfpq, Stmn1, Rraga, Dnajc9,
Sit1, Ppp1r9b, Hnrnpm, Kcnn4, Phb2, Rack1, Cmpk2, H2az2, Stradb, Pts, Sparc, Prf1, Sar1b, Rbm10, Arl4a, Rfc3, Dut, Kel, Rps19, Fth1, Rbm8a, Hmga2, Prg2, Tmpo, Pck2,
Cdk1, Resf1, Ptp4a3, Ccne1, Myh9, Psmd3, Hnrnpa1, Cenpt, Col1a1, Ywhah, Abcb6, Dnmt1, Actl6a, Creg1, Usp7, Brd7, Ndufb8, Usp38, Supt16h, Cbll1, Alad, Psmc2, Memo1, Mylk2, Ncaph2,
Lyar, Copb2, Bloc1s2, Fbxw5, Hmgb1, Rbbp7, Psmc4, Vps51, Rps15, Usp32, Cpeb4, LOC100912041, Eif5, Zfx, Hipk1, Tfrc, Atg101, Cdkn2c, Serf2, Cdca8, Prkar2a, Mob2, Hectd1, Slc16a1, Pnrc2,
Cfl1, Abcb10, Anp32e, Ypel3, Prph, Mbd3, Rrm1, Ebf1, Ip6k1, Tcp1, Bsdc1, Cited4, Smad5, Cops9, Tlnrd1, Cyb561a3, Atp5f1d, Cnot9, Ibsp, Plcl2, Abtb1, Mxd3, Hmgn3, Ssx2ip, Rnf19a,
Vwf, RGD1564906, Lig1, Mki67, Pom121, Fancd2, Gtpbp2, Ubqln4, Sf3a1, Ctbp1, Cxxc5, Top1, Fem1b, Rnps1, Eif4g2, Ca2, Alox15, Ccna2, Bcas2, Haus4, Bap1, Cltc, Ran, Kntc1, Fen1,
Ints13, Nedd4l, Tmem14c, Lmo4, Atp5mc1, Ckap5, Ubl4a, Fn3k, Eif5b-ps1, Pcna, Uba2, Rexo2, Btg2, Katnbl1, Adprs, Srd5a3, Rps3a, LOC685548, Ppp1cc, Incenp, Cnp, Tmem256, Gypc, Gclm, Fhl1,
Ghdc, Numa1, Kif15, Swi5, Ap2m1, Prc1, Cmtm7, H2ax, Cdc45, Psmd5, Als2cl, Ddx1, Cd36, Dlgap5, Prpsap2, Urah, Sephs1, Hk1, Rb1, Acp5, Pklr, Sae1, Puf60, Nedd8, Nup210,
Atp5mf, Gclc, Hemgn, Trir, LOC120102456, Brpf1, Ifrd2, Pabir1, Pkib, Trim28, Lig4, Dazap1, Srrm2, Dnase1l3, Hdac1, Fbxo7, Phospho1, Bcl2l13, Dek, Akt2, LOC366772, Mdc1, Hprt1, Arl5c, Furin,
Atosb, Guk1, Pbx3, Tubb5, Tuba1b, Pnrc1, Cdip1, Kat2b, Mthfd2, Asns, Apeh, Nmnat3, Cyb5a
